Organism: Homo sapiens
Source: Harmonizome dataset CMAP Signatures of Differentially Expressed Genes for Small Molecules
Set type: small molecule perturbation
Association: gene-small molecule associations by differential expression of gene following small molecule perturbation
Measurement: gene expression by microarray

Increased expression (98):
AAK1, ABCD4, ACSBG1, ADRA1A, AREG, ARTN, ATN1, BTG2, CACNA2D1, CAPN10, CASR, CCDC71, CD28, CD40LG, CD52, CEACAM1, CHRNA10, CLUHP3, CNGB3, COL17A1, CRHR2, CTRC, CXCR2, DOK4, DOK5,
DPF1, ELOA2, GABRA2, GATA4, GFER, GFI1, GLRA2, GLYR1, GPC3, GPR137, HERC3, HTR7P1, IGSF6, KCNJ5, KLRC4, KRT31, LARGE1, LINC00652, LINC01587, LLGL1, LRP1, LTBP4, MAPRE3, MAS1, MDM2,
MEP1B, MLLT10, MSR1, MST1, N4BP2L1, NAB2, NCALD, NF1, NPHS2, NPR1, NR2F6, NR4A2, NRF1, NUMA1, PALM, PATZ1, PAX8, PDE4B, PIP, PRB4, PRKCA, PTGIS, PTPRU, RB1, REG1A,
REPS1, RHO, RPL35A, RTN2, SLC19A1, SLC6A16, SLC7A8, SLCO1B1, SMAD1, SMC1A, SMURF1, SNED1, SRCAP, TAS2R10, TBC1D2B, TP63, TSBP1, TTLL4, VAX2, VWA5A, ZC3H13, ZNF407, ZNF688

Decreased expression (94):
AGMAT, AKR1C4, ANXA10, BDKRB1, BDNF, BEND5, C1R, CDK3, CEMP1, CEP131, CLDN1, CLTCL1, CNNM1, CRYBB2P1, CSF1R, CWF19L1, DLK2, EFNA3, EGFL7, ELOVL4, ERAP2, ERN2, ETS1, FAM184A, GALNT14,
GDAP1, GIT1, GLDC, GRAMD1C, GUCY1A2, H2AC18, H2BC15, H3C7, HOXA6, ICOS, IL17RB, KANSL1L, KCNMB4, KDM7A, KRT86, LRFN3, LY86, MAGEH1, MAL, MATN3, MN1, MRPL41, MTCP1, NR1H3, OPHN1,
OR1G1, PAK3, PDE8B, PEX26, PLA2G7, PLD3, PMCH, PPP4R3B, PRDM14, PROX1, PSMB9, PTK6, QSER1, RETREG1, RIMBP2, RNF126P1, S1PR1, SAYSD1, SCIN, SCN9A, SLC25A21, SLC9A3, ST8SIA5, STAG3L4, STEEP1,
THNSL1, TIMM50, TLR2, TM6SF1, TMEM132A, TMEM53, TMPRSS4, TNFRSF14, TNFSF4, TNFSF9, TRAF2, TRPC5, USP5, VASH1, ZBTB6, ZNF286A, ZNF391, ZNF492, ZNF506

Gene list: propantheline bromide-4214
